Organism: Homo sapiens
Source: Harmonizome dataset Carcinogenome Chemical Perturbation Carcinogenicity Signatures
Set type: small molecule perturbation
Association: gene-small molecule perturbation associations by differential expression of gene following small molecule perturbation
Measurement: gene expression by L1000 assay

Increased expression (33):
- STIMATE (STIM activating enhancer)
- MSRA (methionine sulfoxide reductase A)
- HERC6 (HECT and RLD domain containing E3 ubiquitin protein ligase family member 6)
- KCNK1 (potassium two pore domain channel subfamily K member 1)
- CXCL2 (C-X-C motif chemokine ligand 2)
- HSPA1A (heat shock protein family A (Hsp70) member 1A)
- SLC27A3 (solute carrier family 27 member 3)
- TLR4 (toll like receptor 4)
- STXBP1 (syntaxin binding protein 1)
- KLHL9 (kelch like family member 9)
- PEX11A (peroxisomal biogenesis factor 11 alpha)
- TREM1 (triggering receptor expressed on myeloid cells 1)
- SOCS2 (suppressor of cytokine signaling 2)
- TESK1 (testis associated actin remodelling kinase 1)
- RNF167 (ring finger protein 167)
- NUDT9 (nudix hydrolase 9)
- SPRED2 (sprouty related EVH1 domain containing 2)
- NMU (neuromedin U)
- ZNF589 (zinc finger protein 589)
- TRIM13 (tripartite motif containing 13)
- DYNLT3 (dynein light chain Tctex-type 3)
- RAB21 (RAB21, member RAS oncogene family)
- CEBPZ (CCAAT enhancer binding protein zeta)
- SATB1 (SATB homeobox 1)
- TBXA2R (thromboxane A2 receptor)
- DNMT3A (DNA methyltransferase 3 alpha)
- SCRN1 (secernin 1)
- TRIB3 (tribbles pseudokinase 3)
- GPER1 (G protein-coupled estrogen receptor 1)
- NGRN (neugrin, neurite outgrowth associated)
- KAT6A (lysine acetyltransferase 6A)
- LGALSL (galectin like)
- SLC3A1 (solute carrier family 3 member 1)

Decreased expression (24):
ZDHHC6, CCDC86, C2CD5, TUBB6, LDHD, PCCB, GDF15, ST6GALNAC2, PCK2, ZMIZ1, TM9SF3, FABP5, GNAS, PCNA, HMG20B, DNTTIP2, C5, HEATR1, CCNB2, STAT1, RGS1, RAD51C, GTF2B, KRT17

Set: CRCGN011_HEPG2_24H:F15
xylene mixture (60% m-xylene, 9% o-xylene, 14% p-xylene, 17% ethylbenzene) 9.7 um perturbation at 24 h in HEPG2 (Carcinogenome)
